Organism: Mus musculus
Source: Enrichr library RNAseq Automatic GEO Signatures Mouse
Set type: genes differentially expressed between conditions of a GEO RNA-seq study

Up-regulated or higher (250):
Proz, Chrna4, Pbld2, Slc5a11, Slc22a22, Uqcr11, Tkfc, Prlr, Slc12a3, Uqcrc2, Gatm, Hsd3b4, Ggt1, Acot13, Cmbl, Acaa1b, Rmnd1, Rsad2, Ntrk3, Cideb, Adra1a, Slc25a42, Cldn10, Ndufb9, Gpd1,
Gchfr, Slc22a29, Mep1b, Ccs, Thrsp, Slc4a1, Haao, Fbxo40, Spink1, Cpt2, Gapdh-ps16, Slirp, Cox7a2, Bdh2, Kmo, Galnt11, Ca8, Amn, Alpl, Acp5, Ephx2, Cdh20, Sult1c2, Adhfe1, Cyp2j5,
Ddo, Paqr9, Atp5po, Gcsh, Cubn, Coq8a, Atp5mc1, Slc7a9, Egf, Slc5a2, Cidea, Susd3, Sdhb, Gas2, Calb1, Vstm2a, Apom, BC025446, Qdpr, Hint2, Ace2, Fam151a, Uqcr10, Acaa2, Meox2,
Akr1b1, Cckar, Tmem126a, Ndufa3, Gm6969, Dgat2, Ttr, Mrps33, Otop1, Dio1, Slc10a1, Mertk, F13b, Abca13, Ptger3, Slc37a4, Gys2, Slc34a3, Phospho1, Xylb, Calml4, Fbp1, Ano3, Gucy2g, Fabp4,
Sypl2, Slc2a5, Afm, Miox, Tmem116, Slc13a3, Slc34a1, Mttp, Aspdh, Slc17a1, Trim63, Glyat, Klk1, Slc22a6, Npy1r, Slc10a5, Slc30a2, Hgd, Klf15, Slc18a1, 9030619P08Rik, Sgip1, Enpp2, Corin, Cyba,
Slc16a7, Robo2, Cox7a1, Cryz, Slc22a8, G6pc1, Ass1, Oxct1, Chchd10, Galm, Lpin1, Cox7b, Ces1e, Ndufa1, Eci3, Sod2, Xpnpep2, Kap, Ak4, Folr1, Tspan3, Acot3, Ucp1, Podxl, Ncbp2as2,
Gcdh, Gm10177, Tnn, Aldh4a1, Mmut, Rasal1, Slc27a2, Slc6a13, Cela1, Fh1, Pvalb, Tmem207, Trim67, Mlxipl, Etfb, Acat1, Keg1, Galnt14, Aldh6a1, Tmt1b, Aldh8a1, Atp5mf, Gcat, Tcn2, Aldob,
Slc17a3, Atp5pf, Cgref1, Myom2, Slc26a1, Grcc10, Hsd3b2, S100g, Tnfaip8, Ces1d, Mrps21, Dcxr, Thnsl2, Tmem52b, Bkgd, Ndufs5, Fmo2, Slc2a2, Slc22a1, Hspe1, Kl, Msra, Ndufa9, Mdh1, Hagh,
Nat8f1, Fggy, Dhrs4, Mgam, Emcn, D630023F18Rik, Acsm1, Gsta2, Dnase1, Dpyd, Ly6g6c, Slc6a20b, Rida, Gm16523, Fmo1, Khk, Lrp2, Aadat, Atp5mg, Aspa, Ca14, Mtfp1, Dao, Hadh, Malrd1,
Pygl, Hsd3b8, Mep1a, Cdkn1c, Pah, Nat8f3, Cisd1, Slc25a5, Gstz1, Slc47a1, Bphl, Sostdc1, Wfdc15b, Cd300lg, Ddt, Glul, Cntn1, Ndufs1, Spp2, Rpl19-ps10, Sectm1b, Dmgdh, Slc6a12, Lrpap1, Gsta5

Down-regulated or lower (250):
Sting1, Lhfpl2, Thy1, Ahnak, Zfp429, Uhrf1, Cd44, Adamts4, Jpt2, Dio2, Cd74, Fos, Ly6e, Map3k1, Nipal1, Adamts16, C4b, Gtse1, Dhrs9, Fzd6, St6gal1, Ajuba, Armcx4, Spock2, Gm15500,
Col7a1, Csf1, Egr2, Ppp1r3e, Mpeg1, Rbm3, Fbn2, Fcrl2, C1qa, Mboat1, Masp1, Adh1, Gpr63, Klf6, Mfap4, Ppfia4, Iqgap1, C1qtnf6, Tjp2, Gpr176, Niban1, Spats2, Frk, Col3a1, Hacd4,
Ly86, Ptgfrn, Mcam, Meltf, Dmrt2, Fstl1, Lamc2, Adamts1, Lyz2, Tspan15, Col18a1, Il1r1, Pea15a, F3, Krt18, Clu, Tgfb2, Msln, Eif1ad18, Nkd2, Adcy7, Frzb, Scara3, Efs, Cyth4,
Scn8a, Gask1b, Wscd2, Adamts2, Sorbs2, Cd33, Col1a1, Pros1, Hpgds, Npy6r, Igfbp2, Cdkn1a, Fzd1, Itgax, Axl, Fxyd6, Aoc1, Cercam, Cpxm2, Emp1, BC067074, Ccr1, Cd276, Exph5, Efnb2,
Col5a1, Spink12, Prss23, Kif1a, Mgp, Sox4, Eln, Fjx1, Zfp608, Mal2, Tmem150c, Ntn4, Tspan8, Scd2, Mybpc2, Epsti1, Esrp1, Apobec3, Dennd2a, Rhobtb3, Bend4, Tnfsf8, Cdh3, Tgfb3, Cx3cl1,
Thsd4, Pmaip1, Ankrd1, Wsb1, Serpinb9, Slc38a1, Col5a2, Scube3, Ccdc80, Flrt3, Prr35, Col12a1, Icam1, Selenon, Hpcal4, Edaradd, Rps25-ps1, Dsc2, Adgrg6, Hmcn1, Plk2, Slc38a4, Rpl10a-ps1, Edn1, Tmeff1,
Ctnnd2, Kif26b, Trpv6, Serpine1, Fndc1, Tifab, Hebp2, Btc, Anxa1, Megf6, Col4a1, Basp1, Fbl-ps2, Il1rl2, Col4a2, Cfap44, Cd24a, Slc25a24, Arl4c, Fam110b, Golm1, Ccl28, Cx3cr1, Plekho2, Fras1,
Serpinb6b, Dtx4, Timp2, Elf3, Pdpn, Col1a2, Anxa3, Cfi, Il18r1, Gm12254, Gm10156, Socs3, Cldn6, S100a14, Actg2, Zc3h11a, Krt80, Prrg3, Mex3a, Cnn2, Myadm, Tpm1, Trpv5, Arhgdib, Rab31,
Esyt1, Gm11847, Lgi2, Dclk1, Serpine2, Hoxb9, Ctss, F2r, Gcnt4, Tpm2, Elf4, Mcoln3, Sfn, Gata3, C3, Sorcs2, Susd1, Runx1, Apbb1ip, Gabrp, Nrg1, Arrdc4, Gm13461, Krt19, Irf6,
Dcdc2a, Lox, Krt20, Mmp2, Il34, Mfap5, Tagln, Atp12a, Thbs1, Tpt1-ps3, Fn1, Camkk2, Bmal1, Bicc1, Kif21b, Samd5, Efna5, Sytl2, Nckap1l, Lcn2, Mmp14, Rgs16, Arhgef4, Zscan21, Laptm5

Gene list: Generation Pkd1 Mutant Kidneys GSE89764 1
Study: GSE89764
